Gene list: PHLDA1
Organism: Homo sapiens
Source: Harmonizome dataset LINCS L1000 CMAP CRISPR Knockout Consensus Signatures
Set type: gene perturbation
Association: gene-gene associations by differential expression of gene A following perturbation of gene B
Measurement: gene expression by L1000 assay
pleckstrin homology-like domain, family A, member 1. This gene encodes an evolutionarily conserved proline-histidine rich nuclear protein. The encoded protein may play an important role in the anti-apoptotic effects of insulin-like growth factor-1. [provided by RefSeq, Jul 2008] (NCBI Entrez Gene Database, 22822)
Link: https://ncbi.nlm.nih.gov/gene/22822

Increased expression (249):
SIRT3, RGCC, XIC, DKK1, HSPA1A, KRT5, NFATC3, INHBB, STC2, RB1, MET, MAGEA3, SMC1A, PEG10, SCGB2A1, ADM, SCGB2A2, SCGB1D2, MAGEA12, CHI3L2, DLK1, SCGB1A1, ZMYM2, NTRK2, OXTR,
COL2A1, MYBPC1, LRRC17, HEY1, CREB3L2, PDGFC, PTN, TSPAN5, CCN2, GRIA2, ISG15, AUTS2, BGN, ADI1, KRT14, EGR1, SERTAD2, ARMCX2, TRPS1, ANO1, LEF1, REV3L, LIMS1, EFR3A, CHAC1,
RHOB, ANGPT1, HMGCS2, SMARCA1, CD55, LEPROT, GAD1, FOXG1, ZNF331, ATAD2, HSPH1, VWF, ARMCX3, PAK1, YES1, CTR9, BCAT1, FNDC3A, CIT, PDHX, KLF10, SPAG9, CBX1, TNFRSF10B, TTN,
WIPI1, EFHD1, RSF1, SMURF2, PHLDA1, GLUL, VAPA, NCALD, GADD45A, ANKRD28, KDM5B, SPEN, PLPP3, NPC1, CDK5R1, CXCL2, AQP4, CLNS1A, KRT15, ALG8, VWA8, MRTFB, SPIN1, IARS2, NFAT5,
GAB2, USP32P2, LRRN3, SEH1L, SH3BP4, IFIT1, IPO7, MYO1B, SEC14L1, H2BC12, PPFIA1, TMEM14A, PKIA, PMAIP1, NIBAN1, TSC22D1, SACS, ARAP2, HAS2, ZEB1, RNMT, CLEC2D, KLHL41, ITPKB, APOLD1,
CRABP2, SNTB1, RALBP1, TAC1, ABAT, CLEC2B, HMOX1, TMEM131, KLHL24, MAGEA1, BDNF, ERVMER34-1, MID1, PPBP, EIF1AX, NARS2, HMBOX1, DOCK9, CEP170, CDK17, MED13, NDUFV2, TGFBI, CHIC2, UBR5,
ATP6V1C1, SELENOP, CPD, OXA1L, EFNB2, NR1D2, IGFBP2, PRRC2C, TBL1X, RHOBTB3, FOLR1, OLFML2B, NEK2, AZIN1, CCNA2, POPDC3, MYL2, SERPINB3, HCRTR1, ASXL1, FN1, DBP, MED1, NCOA3, EIF3H,
B4GALT6, DSP, GATA2, VEGFA, TFF3, SEC31A, UBAP2, SERPING1, HOMER1, ABHD6, ABI2, RGS3, RRAGD, KAT6B, CLCN4, CGA, TNC, ANGPT2, SERPINA1, SAT1, KDM3A, KRT6A, CNOT4, KLF7, PER1,
PELI1, PSG5, TBC1D4, ATP7A, ZNF395, ASAP1, NRXN2, EGR3, MRPS30, PPP2R5E, TMEM41B, TP63, ACVR1, ACSL1, LYPLA1, KRT23, DAD1, MARCHF7, PRMT3, GLRX, CXCL8, ABHD2, KDM6A, H2AC6, ATXN7,
ATP10D, CCP110, SLC2A3, MED13L, SMCHD1, MOB4, PGGHG, PLS3, ALCAM, USP11, SYNJ2, PPP1R15A, LDLRAD4, DLX5, DNAJB9, MMP2, RYR1, PLEKHB1, MACF1, CREBBP, ASCL1, FGFR1, NEDD4, TBC1D31

Decreased expression (250):
REG1A, RARRES1, LCN2, RPS4Y1, TSPAN8, OLFM4, ADH1B, S100A8, CASP10, REG1B, PRKAR2B, DCN, PLA2G2A, GPX2, ANXA4, C7, ADAMDEC1, REG3A, PLBD1, PLN, AGR2, MS4A6A, CEACAM7, IRF8, PDZK1IP1,
CCR2, LGALS13, TRAPPC3, GREM1, CCN5, FZD5, CCL19, CCL5, TMC5, DHRS9, CHRDL1, C1R, KDM5D, PTGER4, TLCD3A, FGL2, SH3BGRL, DMBT1, TOX3, PDGFRL, SLC4A4, ABCA8, LYZ, NFKBIE, CASP1,
CSTA, CXCL9, JCHAIN, PTGIS, CFB, RNH1, GATA6, CHP1, KLRB1, CYBB, RARRES2, NVL, CTSK, S100A9, HLA-DQA1, CXCL11, SFRP4, LEFTY1, DHDDS, MUC4, IGF1, PNMA2, PRKCB, LGALS4, AP1M2,
SCNN1A, LUM, SLC7A7, LGALS2, TST, TPD52, MCOLN1, SAMHD1, MTMR11, HNRNPL, KIAA0930, BTG2, PSMB9, SPINK1, GCNT3, TMEM45A, PDE9A, CFD, PCGF2, PAPSS2, SLC44A4, GPRC5A, NPY1R, PTGES, EIF5A,
GINS1, POLE2, CCL11, CHMP4A, ASPN, DES, ENO2, COL14A1, LINC00623, ACTG2, ADAT1, TCIM, TRIB2, OPTN, TGM2, IKZF1, CIAPIN1, BLNK, VCAM1, CDC42, MYBL2, KRT19, MUC13, CXCL12, PLAAT4,
ALOX5, POLR2I, PDLIM3, CDKN2C, PBLD, SLC6A8, SCG5, INSM1, CTSS, CPVL, TRIP6, GPX3, RNASE6, ECM2, TFF1, SORBS1, FCGBP, CLCA4, MLXIP, MS4A4A, SLC39A8, THAP11, FXYD3, SATB2, DGKZ,
CDH6, AKR1B1, L1TD1, EPCAM, AK4, MCUB, CILP, CLCA1, SLAMF7, BIRC3, C1S, TSPYL5, CADPS2, ADH1C, HLA-DPA1, EHF, OGDH, C3, GZMK, TYRO3, PCSK1N, DLG3, NR2F1, MMP7, LST1,
GAS1, CDC42SE1, S100A12, UGT2B15, TMEM176B, CA2, ADAP1, ABHD17A, POLDIP2, SERPINF1, NANOG, SLC37A4, LGALS1, CAMP, SLC3A1, LIN28A, QPCT, SPINK4, MUC2, PGCKA1, SPON1, S100P, DPEP1, DNAJC7, CCL20,
CREBL2, MFAP5, NKG7, ARRB2, RELN, TMOD1, CTNNB1, CEACAM5, KRT20, LSM2, TCEAL2, PIEZO1, TMEM106C, DNAJC12, CDH17, NFE2L3, KCND3, PRKACB, G6PD, LXN, SNRNP25, MT1F, RNPS1, FCGR2B, DEFB1,
CALB1, GCHFR, CRYAB, SEMA3B, TNFRSF17, ADGRG1, TMT1A, LY86, AOX1, WTAP, SUB1, RTN1, KMO, TCF21, IFT52, PIM2, MAOA, CRIP2, MYRF, CYBA, TCEAL9, SF3B5, LSM5, FAR2, TSPAN1
